7d AMB
Rattus norvegicus, Enrichr library TG GATES 2020

Set type: genes differentially expressed in rat or human cells and tissues after a compound
Resource: https://toxico.nibiohn.go.jp/english/

Genes (26):
Acsm3, Aldh1a1, Ccnd1, Crym, Cyp8b1, Dapp1, Dynlt3, Evc, Hamp, Irf2bp2, Lepr, LOC100912602, Mrpl52, Nox4, Osgin2, Plk2, Prnp, Procr, Rnd3, Rnf152, S100a6, Sult2a6, Tfrc, Tiparp, Vbp1,
Zeb2
